Organism: Homo sapiens
Source: Enrichr library LINCS L1000 Chem Pert
Set type: genes differentially expressed after treatment with a drug or compound
Resource: https://clue.io/

Up-regulated or higher (83):
- AASS (aminoadipate-semialdehyde synthase)
- CHRNG (cholinergic receptor nicotinic gamma subunit)
- NOL3 (nucleolar protein 3)
- ATP6V0C (ATPase H+ transporting V0 subunit c)
- SH3BP5 (SH3 domain binding protein 5)
- CFH (complement factor H)
- ACLY (ATP citrate lyase)
- ATP2B1 (ATPase plasma membrane Ca2+ transporting 1)
- ARHGEF6 (Rac/Cdc42 guanine nucleotide exchange factor 6)
- DYRK1B (dual specificity tyrosine phosphorylation regulated kinase 1B)
- DPM2 (dolichyl-phosphate mannosyltransferase subunit 2, regulatory)
- USP6NL (USP6 N-terminal like)
- GUCY1B1 (guanylate cyclase 1 soluble subunit beta 1)
- SKIC2 (SKI2 subunit of superkiller complex)
- CEP76 (centrosomal protein 76)
- AP3S2 (adaptor related protein complex 3 subunit sigma 2)
- ADRA1A (adrenoceptor alpha 1A)
- NR0B2 (nuclear receptor subfamily 0 group B member 2)
- CHMP1B (charged multivesicular body protein 1B)
- JPT2 (Jupiter microtubule associated homolog 2)
- HFE (homeostatic iron regulator)
- CSN1S1 (casein alpha s1)
- MAB21L1 (mab-21 like 1)
- C1orf35 (chromosome 1 open reading frame 35)
- EHMT1 (euchromatic histone lysine methyltransferase 1)
- CCNB1 (cyclin B1)
- ECD (ecdysoneless cell cycle regulator)
- NPRL2 (NPR2 like, GATOR1 complex subunit)
- SMC1A (structural maintenance of chromosomes 1A)
- CARMIL1 (capping protein regulator and myosin 1 linker 1)
- CHRNA3 (cholinergic receptor nicotinic alpha 3 subunit)
- ADH5 (alcohol dehydrogenase 5 (class III), chi polypeptide)
- RASGRF1 (Ras protein specific guanine nucleotide releasing factor 1)
- AP1M2 (adaptor related protein complex 1 subunit mu 2)
- CYP51A1 (cytochrome P450 family 51 subfamily A member 1)
- EIF1AX (eukaryotic translation initiation factor 1A X-linked)
- ADCYAP1 (adenylate cyclase activating polypeptide 1)
- DCTD (dCMP deaminase)
- C2 (complement C2)
- ARIH1 (ariadne RBR E3 ubiquitin protein ligase 1)
- ADAMTS7 (ADAM metallopeptidase with thrombospondin type 1 motif 7)
- AKR1C3 (aldo-keto reductase family 1 member C3)
- CD40 (CD40 molecule)
- MTMR1 (myotubularin related protein 1)
- CDC40 (cell division cycle 40)
- KLHL26 (kelch like family member 26)
- HCN2 (hyperpolarization activated cyclic nucleotide gated potassium and sodium channel 2)
- EDEM1 (ER degradation enhancing alpha-mannosidase like protein 1)
- ALDH7A1 (aldehyde dehydrogenase 7 family member A1)
- ATP5F1D (ATP synthase F1 subunit delta)
- NPAS2 (neuronal PAS domain protein 2)
- ZXDC (ZXD family zinc finger C)
- CROCCP2 (CROCC pseudogene 2)
- ATXN2L (ataxin 2 like)
- APBA1 (amyloid beta precursor protein binding family A member 1)
- ATP6V1F (ATPase H+ transporting V1 subunit F)
- AGL (amylo-alpha-1,6-glucosidase and 4-alpha-glucanotransferase)
- FMO2 (flavin containing dimethylaniline monoxygenase 2)
- ACOT9 (acyl-CoA thioesterase 9)
- IL16 (interleukin 16)
- LAMP5 (lysosome associated membrane protein 5)
- CTF1 (cardiotrophin 1)
- BMP10 (bone morphogenetic protein 10)
- FOXF1 (forkhead box F1)
- TM4SF1 (transmembrane 4 L six family member 1)
- DLEC1 (DLEC1 cilia and flagella associated protein)
- TNFRSF21 (TNF receptor superfamily member 21)
- DHRS7 (dehydrogenase/reductase 7)
- ZWILCH (zwilch kinetochore protein)
- SLC5A6 (solute carrier family 5 member 6)
- NPDC1 (neural proliferation, differentiation and control 1)
- CENPS (centromere protein S)
- ALDH3A2 (aldehyde dehydrogenase 3 family member A2)
- ASRGL1 (asparaginase and isoaspartyl peptidase 1)
- DOCK9 (dedicator of cytokinesis 9)
- ZSWIM1 (zinc finger SWIM-type containing 1)
- CLDN15 (claudin 15)
- EPHA3 (EPH receptor A3)
- INPP4A (inositol polyphosphate-4-phosphatase type I A)
- RINT1 (RAD50 interactor 1)
- USP14 (ubiquitin specific peptidase 14)
- DKK3 (dickkopf Wnt signaling pathway inhibitor 3)
- CCDC106 (coiled-coil domain containing 106)

Down-regulated or lower (70):
- ATXN7L1 (ataxin 7 like 1)
- DOCK6 (dedicator of cytokinesis 6)
- PPIA (peptidylprolyl isomerase A)
- IDH3A (isocitrate dehydrogenase (NAD(+)) 3 catalytic subunit alpha)
- IMPG1 (interphotoreceptor matrix proteoglycan 1)
- DBI (diazepam binding inhibitor, acyl-CoA binding protein)
- HFE (homeostatic iron regulator)
- YWHAB (tyrosine 3-monooxygenase/tryptophan 5-monooxygenase activation protein beta)
- GNRHR (gonadotropin releasing hormone receptor)
- CUL4B (cullin 4B)
- CCR1 (C-C motif chemokine receptor 1)
- ARTN (artemin)
- CAPRIN1 (cell cycle associated protein 1)
- HSPH1 (heat shock protein family H (Hsp110) member 1)
- CDK1 (cyclin dependent kinase 1)
- TEX41 (testis expressed 41)
- P2RY2 (purinergic receptor P2Y2)
- ATP6V0E1 (ATPase H+ transporting V0 subunit e1)
- ATP8B2 (ATPase phospholipid transporting 8B2)
- EID1 (EP300 interacting inhibitor of differentiation 1)
- STAMBP (STAM binding protein)
- AGXT (alanine--glyoxylate aminotransferase)
- P2RY13 (purinergic receptor P2Y13)
- IL1R1 (interleukin 1 receptor type 1)
- CYP2R1 (cytochrome P450 family 2 subfamily R member 1)
- ADD3 (adducin 3)
- KARS1 (lysyl-tRNA synthetase 1)
- EIF5A (eukaryotic translation initiation factor 5A)
- EML3 (EMAP like 3)
- GNG13 (G protein subunit gamma 13)
- ILK (integrin linked kinase)
- ID3 (inhibitor of DNA binding 3)
- ZNF83 (zinc finger protein 83)
- IL13RA1 (interleukin 13 receptor subunit alpha 1)
- PWP1 (PWP1 homolog, endonuclein)
- LRRC15 (leucine rich repeat containing 15)
- EDEM2 (ER degradation enhancing alpha-mannosidase like protein 2)
- CENPC (centromere protein C)
- NTRK2 (neurotrophic receptor tyrosine kinase 2)
- MOG (myelin oligodendrocyte glycoprotein)
- FBXW10B (F-box and WD repeat domain containing 10B)
- MTERF3 (mitochondrial transcription termination factor 3)
- ARSD (arylsulfatase D)
- DDR1 (discoidin domain receptor tyrosine kinase 1)
- RELB (RELB proto-oncogene, NF-kB subunit)
- CFAP68 (cilia and flagella associated protein 68)
- CD7 (CD7 molecule)
- CTTN (cortactin)
- AIMP1 (aminoacyl tRNA synthetase complex interacting multifunctional protein 1)
- EAPP (E2F associated phosphoprotein)
- PPIG (peptidylprolyl isomerase G)
- ZNF862 (zinc finger protein 862)
- CBR3 (carbonyl reductase 3)
- MYLK (myosin light chain kinase)
- GGCX (gamma-glutamyl carboxylase)
- CACNA1I (calcium voltage-gated channel subunit alpha1 I)
- DGCR6L (DiGeorge syndrome critical region gene 6 like)
- ID4 (inhibitor of DNA binding 4)
- RTF1 (RTF1 homolog, Paf1/RNA polymerase II complex component)
- RBCK1 (RANBP2-type and C3HC4-type zinc finger containing 1)
- CAPNS1 (calpain small subunit 1)
- ZNF821 (zinc finger protein 821)
- LINC00588 (long independently transcribed non-coding RNA 588)
- L1CAM (L1 cell adhesion molecule)
- BTN3A3 (butyrophilin subfamily 3 member A3)
- CEP170 (centrosomal protein 170)
- P2RY14 (purinergic receptor P2Y14)
- BABAM2 (BRISC and BRCA1 A complex member 2)
- UBR5 (ubiquitin protein ligase E3 component n-recognin 5)
- PPP1R12B (protein phosphatase 1 regulatory subunit 12B)

Set: CPC010 HEPG2 6H-jas07 007-10.0
